Gene set: ionomycin-882
Species: Homo sapiens
Database: Harmonizome dataset CMAP Signatures of Differentially Expressed Genes for Small Molecules
Set type: small molecule perturbation
Association: gene-small molecule associations by differential expression of gene following small molecule perturbation
Measurement: gene expression by microarray

Increased expression (100):
- CD96 (CD96 molecule)
- VAMP1 (vesicle associated membrane protein 1)
- COL14A1 (collagen type XIV alpha 1 chain)
- ARFGEF2 (ARF guanine nucleotide exchange factor 2)
- SLC1A4 (solute carrier family 1 member 4)
- EPB41 (erythrocyte membrane protein band 4.1)
- LAMA4 (laminin subunit alpha 4)
- CCL21 (C-C motif chemokine ligand 21)
- KCND3 (potassium voltage-gated channel subfamily D member 3)
- FKBP14 (FKBP prolyl isomerase 14)
- TAP2 (transporter 2, ATP binding cassette subfamily B member)
- PKD2L2 (polycystin 2 like 2, transient receptor potential cation channel)
- GLRX (glutaredoxin)
- IL36RN (interleukin 36 receptor antagonist)
- PYY (peptide YY)
- DNAJC3 (DnaJ heat shock protein family (Hsp40) member C3)
- ZNF365 (zinc finger protein 365)
- MYT1L (myelin transcription factor 1 like)
- NFKBIB (NFKB inhibitor beta)
- NPVF (neuropeptide VF precursor)
- SEC24D (SEC24 homolog D, COPII component)
- DDIT4 (DNA damage inducible transcript 4)
- AFDN (afadin, adherens junction formation factor)
- TRIM31 (tripartite motif containing 31)
- PRRX2 (paired related homeobox 2)
- PRO2964
- SLC7A11 (solute carrier family 7 member 11)
- THBD (thrombomodulin)
- LZTFL1 (leucine zipper transcription factor like 1)
- SDF2L1 (stromal cell derived factor 2 like 1)
- ATF3 (activating transcription factor 3)
- MAP1A (microtubule associated protein 1A)
- SLA (Src like adaptor)
- TRIM2 (tripartite motif containing 2)
- ACE (angiotensin I converting enzyme)
- TAF6L (TATA-box binding protein associated factor 6 like)
- CHRNA3 (cholinergic receptor nicotinic alpha 3 subunit)
- ITGB7 (integrin subunit beta 7)
- LPAR4 (lysophosphatidic acid receptor 4)
- FZR1 (fizzy and cell division cycle 20 related 1)
- CSHL1 (chorionic somatomammotropin hormone like 1)
- COL4A3 (collagen type IV alpha 3 chain)
- DDIT3 (DNA damage inducible transcript 3)
- MSI1 (musashi RNA binding protein 1)
- PPP2R5B (protein phosphatase 2 regulatory subunit B'beta)
- CYP39A1 (cytochrome P450 family 39 subfamily A member 1)
- RSU1 (Ras suppressor protein 1)
- ETV5 (ETS variant transcription factor 5)
- DNAJB9 (DnaJ heat shock protein family (Hsp40) member B9)
- SCUBE3 (signal peptide, CUB domain and EGF like domain containing 3)
- NRG2 (neuregulin 2)
- SLC7A8 (solute carrier family 7 member 8)
- PER1 (period circadian regulator 1)
- LARP6 (La ribonucleoprotein 6, translational regulator)
- TSPY1 (testis specific protein Y-linked 1)
- RCAN1 (regulator of calcineurin 1)
- INHBE (inhibin subunit beta E)
- SUGP1 (SURP and G-patch domain containing 1)
- NUPR1 (nuclear protein 1, transcriptional regulator)
- RCE1 (Ras converting CAAX endopeptidase 1)
- HNMT (histamine N-methyltransferase)
- RASGRF1 (Ras protein specific guanine nucleotide releasing factor 1)
- TSPYL2 (TSPY like 2)
- HERPUD1 (homocysteine inducible ER protein with ubiquitin like domain 1)
- WIPI1 (WD repeat domain, phosphoinositide interacting 1)
- SLC22A7 (solute carrier family 22 member 7)
- LPAR3 (lysophosphatidic acid receptor 3)
- OR2F1 (olfactory receptor family 2 subfamily F member 1)
- SERPINA3 (serpin family A member 3)
- MANF (mesencephalic astrocyte derived neurotrophic factor)
- TGFA (transforming growth factor alpha)
- ATPAF2 (ATP synthase mitochondrial F1 complex assembly factor 2)
- SPATA1 (spermatogenesis associated 1)
- ANG (angiogenin)
- CD4 (CD4 molecule)
- COL9A3 (collagen type IX alpha 3 chain)
- DNAJB5 (DnaJ heat shock protein family (Hsp40) member B5)
- CSGALNACT1 (chondroitin sulfate N-acetylgalactosaminyltransferase 1)
- PCDHB17P (protocadherin beta 17 pseudogene)
- PDE6C (phosphodiesterase 6C)
- TEF (TEF transcription factor, PAR bZIP family member)
- CHAC1 (ChaC glutathione specific gamma-glutamylcyclotransferase 1)
- DICER1 (dicer 1, ribonuclease III)
- CSN2 (casein beta)
- CSRP3 (cysteine and glycine rich protein 3)
- RBM12B-AS1 (RBM12B antisense RNA 1)
- HOXD13 (homeobox D13)
- PLXNC1 (plexin C1)
- SCEL (sciellin)
- TUBA3C (tubulin alpha 3c)
- CFB (complement factor B)
- RNASE4 (ribonuclease A family member 4)
- CGA (glycoprotein hormones, alpha polypeptide)
- MAP1B (microtubule associated protein 1B)
- PCDH12 (protocadherin 12)
- HTR7 (5-hydroxytryptamine receptor 7)
- TES (testin LIM domain protein)
- HGF (hepatocyte growth factor)
- GRM1 (glutamate metabotropic receptor 1)
- EPAS1 (endothelial PAS domain protein 1)

Decreased expression (100):
ABCB7, ABCC6, ADGRL2, AKR1C3, AMIGO2, ANKRD36B, ANKRD49, AOPEP, AP1AR, ARHGEF3, ASAP1, ATP13A3, B3GNT2, BAG2, BRINP3, BRIP1, BUB1B, C1orf56, C3orf52, CA2, CCNL2, CDT1, CEBPA, CENPE, CEP83,
CLK4, CNNM4, CNOT6, COCH, COPS7B, COQ6, CORO1A, CYB5R1, DIPK1A, DLST, DNAJA1, DNAJC22, DTL, E2F8, EXOSC9, FANCL, FASTKD5, FOXC1, FUZ, FZD3, GDPD3, GLB1L2, GLMN, GPALPP1, GPR19,
GTF2I, HCFC2, HOXC11, HP1BP3, HSPA2, HSPA4L, IGSF3, LMNB1, MACIR, METTL25B, MSH2, NACC2, NAGPA, NAP1L2, NAT1, NDRG4, NES, OSBPL11, PALS1, PCSK7, PLEKHA5, PP14571, PRMT7, PRR15L, PTGES2,
PTPN13, PTPN9, RBM38, RIT1, RNF38, RPS10P5, SALL2, SGPP1, SLC25A40, SLC27A6, SOAT1, STBD1, SUOX, SUSD6, TESK2, TP53I3, TRAF5, TRMT1L, URGCP, USP6NL, UTP20, ZBTB10, ZNF266, ZNF443, ZNF692
